# PDSS2

Organism: Homo sapiens
Source: Enrichr library LINCS L1000 CRISPR KO Consensus Sigs
Set type: genes differentially expressed after knockdown, knockout, mutation or overexpression of the named gene
Resource: https://maayanlab.cloud/sigcom-lincs/#/Download

Up-regulated or higher (247):
ENG, ABCG1, MMP7, LY6E, CFB, SOBP, ALAS1, FOXO1, BTG1, C4BPA, ALOX5, CUX1, CACNA2D2, CBX1, RBPMS, CELSR1, TNS1, LPCAT1, DES, ACTG2, SEC62, CTSH, ANO1, SLIT2, TCN1,
TCIRG1, SLPI, CP, OSR2, FILIP1L, CPE, CLU, WT1, STIP1, APOD, TTC3, GABRE, HOXB6, UCP2, LEF1, MAGED2, DLK1, COL5A1, PRRC2C, STUB1, LAMP5, NCOA3, PFKFB3, NBL1, CCL4,
PDZRN3, HSPA1A, EIF4G1, APBB2, SORL1, EML3, PBX1, PDZD2, WNT5A, COL4A5, GALNT7, SLC39A6, MEIS2, ELAC2, MPPED2, NDNF, TTC39A, MUC16, SCG5, NBEA, SOX17, NBPF10, OGN, TNS2, GNA11,
MUC1, TACSTD2, CNN1, KCND3, SRSF11, ANPEP, NADK, RPS6KA2, WFDC2, ZNF532, WWC3, ALDH1A3, MYH11, NRCAM, RABEP2, PAEP, NXN, SEMA3C, FBXO21, ALDH1A2, TGM2, TGFBR2, TGFB1, EMILIN1, FUT8,
TNS3, FGB, RRBP1, GREB1, PPP1R13B, ATP9A, TBL1X, LIMCH1, MMP2, OSBPL10, IGF1, REEP1, PLXNB1, FOLR1, KLHL23, LTBP3, LAMB1, NRP1, GYG1, FGG, AGR2, TNNC1, BCAM, ATP2A3, COL4A6,
ESR1, PAFAH1B1, F13A1, RB1, LAMP1, MATN2, COL6A1, FBP1, YAP1, ISLR, PLXNC1, LAMA5, IL1R1, ABCB6, ELN, PAX5, PTGIS, LRP5, ACSL1, LCN2, DUSP6, FLNA, LRRC41, TENT4A, CST1,
SERINC5, PLXNB2, LRIG1, CBS, FAP, SETBP1, GPC3, ALB, AUTS2, NFKBIE, SCUBE2, C7, PTP4A3, NEFH, RERE, AEBP1, NKX3-1, MYH10, PDE10A, MEIS1, KCNK3, ACADVL, PCP4, HAT1, MTF2,
SORBS1, COL4A2, RAP1GAP, SFRP4, SCRIB, MYRF, HBB, LRP10, IGF2BP3, DDR2, COL6A2, KANK2, SCGB1D2, AHCYL1, CHD7, KLK11, HYOU1, TCF4, TFF3, MTUS1, EPHX1, DPYSL3, PBX3, RBFOX2, COL6A3,
ANXA3, MECOM, PHACTR2, NOTCH2, SFRP1, DNMT1, CALB1, CHD4, NR2F1, TMCC1, AZGP1, AURKB, BST2, DOCK9, MPRIP, MLPH, SMTN, AMOTL2, MIF, KRT18, SCNN1A, FGA, IRS1, COL15A1, EDNRA,
ZFP36L1, DHRS2, VASH1, FBLN1, CFD, PEG10, RARRES2, G0S2, AKR1C2, COL3A1, CES1, CYP4B1, PLAAT3, BTG2, TGFB1I1, HNRNPA3, NUMA1, VWF, MGLL, ACP2, ADGRL2, CTSZ

Down-regulated or lower (243):
ABITRAM, ABLIM1, ACAT2, ACOT13, ACOT9, ADA, ADH1C, ADI1, ADORA2B, AHCY, AKAP12, AKR1B10, ALDH5A1, ANXA1, AQP8, ARL14, ASF1A, ATF3, ATP5F1C, BAALC, BAG5, BAMBI, BBOF1, BBOX1, BEX1,
CA12, CA2, CALML5, CASP7, CCN2, CCP110, CD59, CDCA4, CDR2, CEACAM7, CEMIP, CFAP20, CHI3L2, CHMP1B, CHMP5, CHP1, CHP2, CHPT1, CIAO3, CKS2, CLC, CLCA1, CLCA4, CLDN8, CLTB,
CNN3, COMMD8, COX7A2L, CRABP1, CSTA, CTNND1, CXADR, CXCL14, CYB561, CYB5R4, CYP3A5, DHX32, DMAC2L, DMTF1, DNAJB9, DNASE1L3, DOK5, DRC9, DSG3, DYRK4, ECI2, EMP1, F12, FABP1, FABP7,
FAM171A1, FAR2, FAS, FCGBP, FMO4, FOS, FOXG1, FRZB, FXYD3, GBA3, GFAP, GGH, GPA33, GPRC5A, GPX1, GRB7, GSTO1, GTPBP8, HERC6, HIGD1A, HILPDA, HLA-B, HMGA1, HMGCS1, HOPX,
HPRT1, HSPA2, IFI27, IFI44, IFI44L, IFI6, IFIH1, IFIT1, IFIT3, IFIT5, IL6R, INPP5F, IRF6, ISG15, ISG20, ITM2C, JAG1, JPT1, KCNJ16, KHDRBS3, KLF4, KLRB1, KRT14, KRT15, KRT16,
KRT20, KRT5, KRT6A, KRT6B, KRT81, LGALS4, LIPT1, LMO2, LRP4, LRRC19, LTF, LXN, LYPD3, LYRM4, MAPKAPK5, MAT2B, MEF2C, MLF1, MPO, MREG, MRPS33, MS4A12, MSMO1, MSRA, MT1E,
MT1G, MT1H, MT1HL1, MUC2, NAT2, NDUFB5, NETO2, NOX1, NXT2, PADI2, PCK1, PCSK1N, PGAP3, PIP5K1B, PKP1, PLAC8, PLGRKT, PLPPR4, POLE3, POPDC3, POSTN, PRDX4, PRR7, PSMA6, PSMD10,
PTGES, PTPRN2, PTRH2, PTTG1, RAB4A, RANBP9, RBM3, RCAN1, RETREG1, RFK, RHOB, RIOK3, RIPOR2, RPL26L1, RPP40, S100A10, S100A14, S100A7, SATB2, SCG2, SCO2, SCRG1, SDHAF3, SELL, SEMA5A,
SIRT5, SKP1, SLC1A1, SLC25A15, SLC26A2, SLC26A3, SLC5A6, SMAGP, SPA17, SPINK2, SPINK4, SPINK5, SPRR1B, STAG3, STK10, STN1, SULT1B1, TAGLN2, TCEAL9, TEX10, TICAM1, TMEM14B, TMEM168, TMEM9B, TOB1,
TOR1A, TP53I3, TSNAX, TSPAN13, TUBA1A, TUBB2A, TXN, TXNDC9, TYRP1, UGT2B15, UGT2B17, UQCRC2, USP18, VWA5A, WEE1, ZFAND1, ZFP36L2, ZG16
